Gene set: CPC007 A549 24H-BRD-K53833301-10.0
Species: Homo sapiens
Database: Enrichr library LINCS L1000 Chem Pert
Set type: genes differentially expressed after treatment with a drug or compound
Resource: https://clue.io/

Up-regulated or higher (71):
ABCA6, FKBP1A, CCHCR1, ZNF79, ACKR4, GP2, PPP2R5D, CPNE6, CAST, ATRX, GPX1, ZPBP, ZNF395, APC2, CPOX, CASP10, BCKDHB, PPP6R1, CPNE3, ABCA5, ZNHIT6, INTS9, ZNRF4, ZSCAN12, CD80,
ART3, ZNF839, LTB, FBXO7, TACC2, CD84, ZRSR2, NT5DC2, KDM4B, BCLAF1, BFSP1, AFF1, AGRN, ABCD3, C1QA, WASHC3, GABRP, BIN3, CSN3, HES1, C2, AP1M2, ABCA4, APAF1, C1QB,
LOC220594, ZZEF1, KCNK5, CDC40, TRIB1, MISP, CCNC, ZSCAN16, SMYD3, ZNF93, ZNF783, GAL, CTSS, ZNHIT2, ATXN7L1, AMDHD2, ZNHIT1, ADA, CD3E, CTRB2, ZYX

Down-regulated or lower (47):
- AURKA (aurora kinase A)
- KCNK7 (potassium two pore domain channel subfamily K member 7)
- DTNA (dystrobrevin alpha)
- DNPH1 (2'-deoxynucleoside 5'-phosphate N-hydrolase 1)
- IL22RA1 (interleukin 22 receptor subunit alpha 1)
- ANKRD12 (ankyrin repeat domain 12)
- EP300 (EP300 lysine acetyltransferase)
- WNT7A (Wnt family member 7A)
- ERG (ETS transcription factor ERG)
- CNOT8 (CCR4-NOT transcription complex subunit 8)
- ITGB5 (integrin subunit beta 5)
- EPS8 (EGFR pathway substrate 8, signaling adaptor)
- SOX11 (SRY-box transcription factor 11)
- KLK8 (kallikrein related peptidase 8)
- EGFR (epidermal growth factor receptor)
- GNG5 (G protein subunit gamma 5)
- GDPD5 (glycerophosphodiester phosphodiesterase domain containing 5)
- IER3IP1 (immediate early response 3 interacting protein 1)
- HAX1 (HCLS1 associated protein X-1)
- KAT2B (lysine acetyltransferase 2B)
- CDC14B (cell division cycle 14B)
- JUN (Jun proto-oncogene, AP-1 transcription factor subunit)
- LCOR (ligand dependent nuclear receptor corepressor)
- LSM14A (LSM14A mRNA processing body assembly factor)
- ARHGAP28 (Rho GTPase activating protein 28)
- CCND3 (cyclin D3)
- ARHGAP33 (Rho GTPase activating protein 33)
- HSPA13 (heat shock protein family A (Hsp70) member 13)
- BRD3OS (BRD3 opposite strand)
- GOLGB1 (golgin B1)
- LAX1 (lymphocyte transmembrane adaptor 1)
- DYRK1B (dual specificity tyrosine phosphorylation regulated kinase 1B)
- ITIH4 (inter-alpha-trypsin inhibitor heavy chain 4)
- ARHGAP32 (Rho GTPase activating protein 32)
- PDE4DIP (phosphodiesterase 4D interacting protein)
- IFI44L (interferon induced protein 44 like)
- CD81 (CD81 molecule)
- COMT (catechol-O-methyltransferase)
- HAVCR1 (hepatitis A virus cellular receptor 1)
- PTPRA (protein tyrosine phosphatase receptor type A)
- CLN3 (CLN3 lysosomal/endosomal transmembrane protein, battenin)
- HBB (hemoglobin subunit beta)
- KDM3A (lysine demethylase 3A)
- CCR1 (C-C motif chemokine receptor 1)
- PRKAR1A (protein kinase cAMP-dependent type I regulatory subunit alpha)
- ENPP1 (ectonucleotide pyrophosphatase/phosphodiesterase 1)
- MARS1 (methionyl-tRNA synthetase 1)
